AF-79-OK66_0.01uM
Homo sapiens, Harmonizome dataset NIBR DRUG-seq U2OS MoA Box Gene Expression Profiles

Dose=0.01uM, Gsk583, RIPK2 inhibitor targeting RIPK2 (Novartis, 67469084)

Link: https://pubchem.ncbi.nlm.nih.gov/compound/67469084
Set type: drug perturbation
Association: gene-drug perturbation associations by differential expression of gene following drug perturbation
Measurement: gene expression by RNA-seq

Increased expression (16):
LGALS1, RPL35, UBC, S100A6, UXT, NDUFB7, PSMA7, TMEM258, RPL30, NDUFA2, RPL18A, C12orf57, RPS19, RPL10A, RPS5, SNRNP25

Decreased expression (2):
PHLDA1, TMEM25
